# AA-56-QO38_10uM

Organism: Homo sapiens
Source: Harmonizome dataset NIBR DRUG-seq U2OS MoA Box Gene Expression Profiles
Set type: drug perturbation
Association: gene-drug perturbation associations by differential expression of gene following drug perturbation
Measurement: gene expression by RNA-seq

Dose=10uM, (2-(2',6'-Dimethoxy)phenoxyethylamino)methylbenzo-1,4-dioxane, alpha1-Adrenoceptor Antagonists targeting ADRA1B (Novartis, 5685)

Increased expression (152):
MMP9, TGM2, KISS1, ATP6V0B, TIMP1, MT2A, HMGA1, SAA2, ID3, RPL35, HRNR, GAPDH, PFN1, RANGAP1, SSR3, TNIP1, PSMD2, CD59, RPS5, SPHK1, CSNK2B, MFSD2B, ITGB5, FKBP1A, SYTL3,
IL32, ARPC1B, FAU, PLAUR, EFHD2, SELENOM, SCG5, CTSB, FN1, LINC02762, ITPA, MVP, RHOC, SDC4, NNMT, CD63, HDAC5, ZNRD2, CSF2, RPS15, TMEM205, TMEM132A, ALPL, CST3, IL4I1,
MYL2, ABHD14A-ACY1, BOP1, SCAMP3, ETV4, TNFRSF12A, GSTO1, LAMC2, MFSD12, PHC2, OAS1, GPR176, RNASEK, LTB, ROMO1, ARPC4-TTLL3, SLC25A37, A2M, DDX41, CATSPER1, TM4SF1, IFITM3, SSR4, GUK1, SHC1,
UBA52, LRRC8A, SERPINA1, SEMA7A, ATP5MC1, CSNK1E, ITGA3, RPLP2, HLA-E, DNMBP, KRT18, LSM7, RUVBL2, DNPH1, NDUFS7, PLPP2, CD44, TRMU, CTSE, KCNN4, OXA1L, CXCL8, TMEM208, HGS, BIK,
PTGES3L-AARSD1, CIB1, IL1A, RPL18A, ETNK2, RPL36, PSMG3, TMEM222, FBXL15, MYDGF, DRC4, TRAF1, IFRD2, AP2S1, NFKBIA, C3, FAM174C, PTX3, OSBP2, RPL28, TSPAN4, FOSL1, RELB, HSPB3, PLXNA2,
AUP1, ADGRE1, RPS29, ETV5, FXYD5, RPL38, TSTD1, MECR, PLAU, NDUFB7, CTSS, PPP1R18, LRCH4, EIF4EBP1, TAC4, MBOAT7, BEX2, MCRIP1, PES1, AMDHD2, GET3, QSOX1, FKBP1C, MFAP5, TTC9B,
DUS3L, PCNX4

Decreased expression (210):
TMSB4X, S100A10, TPM1, MAGED1, KRT17, CRABP2, CLU, ADGRG1, PDLIM1, CPA4, MDK, EDN2, SSC4D, KRT75, RNF187, NPPB, CLPTM1L, COL1A1, HSPB1, PFDN1, MARCKSL1, KRT80, GSN, SNAPC1, FSTL1,
GSTM4, HRCT1, CRYAB, TIMP3, TUBB2A, SPARC, SLC12A7, FOXS1, EVL, CXCL14, S100PBP, SMPDL3B, AP1M2, REXO2, LYPD1, UCP2, WNT11, FSCN1, CLDN4, FTL, GLS2, TUBB2B, GALNT17, MAB21L4, TRIM16,
C1QTNF12, RAB7B, SNRPN, AJUBA, NDN, PCLO, SH3BP5, TMEM37, TAGLN, FOXO6, GADD45B, FOLR2, STMN1, DNAJC15, UBL4A, RTN4RL2, ALOX5, P4HA2, LOXL1, SDR39U1, CAVIN1, LMCD1, RHOB, MYL9, SELENOW,
ARL6IP1, ZBTB5, YBX2, ANXA2, TADA3, SMIM29, GXYLT2, GNAS, HCFC1R1, TENT5B, ZKSCAN2, MMP24, CRELD2, METRNL, PODNL1, HES6, EPHB3, TINAGL1, GP6, RRM2, NONO, SENP2, RHOBTB3, CALB2, FBXO2,
EEF1A1, RHOA, CNN1, DENND5B, FTH1, ACKR3, YWHAQ, RNF5, NME4, DPYSL5, PDLIM2, TK1, APLP1, MCAM, CNN3, AKIP1, SDC2, TRIM58, PDXK, ZBTB25, RDH14, SEMA3B, GALNT2, LDLRAD4, DNAJC1,
DDAH2, ALDH7A1, FADS2, IDH2, GNA11, HMGB2, ROCK2, MTMR9, PKIB, MAGED4B, SDC1, DNAL1, NF2, FKBP9, RAB11FIP1, HAPLN1, DCHS2, KDM1A, FGF21, HDGFL3, COL16A1, CNPY4, RARG, CDK4, TARDBP,
CTSL, ADORA1, ALPK2, ADGRB2, NACA2, SUMO2, MOB3B, RAB11FIP4, SYNPO, BMP4, UBE2H, STARD8, YBX3, RAD23B, C1orf174, SH3D19, GPRC5A, FARP1, ZC3H3, PSD3, GCNT1, HNRNPD, PRAME, KIAA0930, RTL8C,
MTHFD2, FANCF, LAMA5, SOCS1, PDLIM7, FAM53C, AMPH, PIK3R3, CREB3L1, TNRC6B, ASS1, GSTZ1, IGFBP5, RAB32, SWSAP1, RBM12, TNNT1, PEBP1, PGM1, PI4KA, TCEAL2, ALPP, WBP1L, ARF5, LSM8,
ENC1, NBEAL1, GLIPR2, DUSP12, SCX, EIF1, TAF13, HP1BP3, MCC, CGB8

Link: https://pubchem.ncbi.nlm.nih.gov/compound/5685
